Organism: Mus musculus
Source: Enrichr library SysMyo Muscle Gene Sets
Set type: genes differentially expressed in disease samples or models against controls
Resource: http://sys-myo.rhcloud.com/

Down-regulated or lower (172):
AA386476 Adm2 Adss1 AI504432 Ak4 Ak6 Amigo2 Arfgap2 Atp10a Bbln Bex1 Birc5 Blvra Bok Brip1 Capn3 Card19 Carmil1 Casq2 Cav1 Cav2 Ccdc162 Ccdc80 Ccdc85b Ccnd1
Ccne1 Cdc42ep2 Cdca7l Cdk20 Cenps Chaf1b Chi3l1 Clybl Cmbl Cmtm4 Cmya5 Col1a2 Col27a1 Colec10 Copz2 Cox8b Ctxnd1 Cyp46a1 Ddc Dipk1a Dut Ecsit Egfr Enho Erap1
Esx1 Etaa1 Exosc7 Fhod3 Fkbp5 Fmn1 Fn3k Fosl1 Gal Galk1 Gins2 Gm5393 Gnai1 Grem1 Gxylt2 Haus8 Hells Hephl1 Hmga2 Hoxa1 Hspb3 Htr1b Idh2 Igf2bp2 Isyna1
Kcnj12 Kcnk2 Klhl30 Lancl3 Limd2 Lingo2 Lman1l Lmcd1 Loxl2 Lrig1 Lrr1 Lrrc2 Manf Mcm3 Mcph1 Metrn Mir17hg Mme Mms22l Mrpl12 Mybl2 Mybph Myh8 Myo1b Ndrg1
Ndufa1 Ndufaf6 Ndufs8 Nrp2 Nsg1 Ntmt1 Nudt14 P4ha2 Pacsin3 Papss2 Pcgf5 Pde3b Pdk1 Pdlim4 Pfkp Pgbd5 Pgm5 Pik3cb Pip5k1b Plcl1 Plekhg3 Plk1 Plscr1 Pole2 Ppm1g
Prdm2 Prkcb Prr5 Prss16 Psmb10 Psmc3 Ptgis Ptprj Rab26os Rasgrp3 Rassf7 Rbm3 Rbpms2 Rcc1 Reep1 Rgma Ripk2 Rps6ka4 Rtkn2 Sae1 Sema7a Sipa1 Six2 Slc29a2 Slc2a1
Slc35g1 Slco3a1 Slfn5os Sln Smco4 Smtnl1 Snx9 Suv39h2 Timm10 Timm50 Tlr3 Tm6sf1 Tomm40 Traip Tyw3 Unc119 Unc45b Upp1 Vegfb Wnt7b Wwc1 Zdbf2

Gene list: MGS1412 Murine myoblast HMGA2 KO v WT GSE41907
Study: GSE41907
